CPC006 HCC515 6H-BRD-K05649647-20.0
Homo sapiens, Enrichr library LINCS L1000 Chem Pert

Set type: genes differentially expressed after treatment with a drug or compound
Resource: https://clue.io/

Up-regulated or higher (86):
ABHD2, ABHD4, ACP1, ACP2, AK2, ANP32A, ASRGL1, ATF4, ATP11B, BCL2L13, C1orf56, C2CD5, C5, CASP1, CASP8, CCL25, CDHR1, CEP104, CFAP410, CFHR4, CHST5, CLN5, CNTN1, CRTAP, CZIB,
DSG2, ENSA, EPAS1, EPN2, ERLIN1, EZH1, FGA, FRS3, FSCN1, GADD45A, GDI2, GID8, GLO1, GRID2, GYG1, HBEGF, HEPH, HNF4G, HSD17B11, IFNA2, JUN, KAZN, LSM14A, MAIP1, MAPKAPK5-AS1,
MCOLN1, MNAT1, OSER1, PHKB, PLS3, PLXDC1, PODXL, POLR2J, POP5, PPP1R14B, PPP2R5D, PRKAG2, RBM15B, RFX1, RPA2, RPL31, SLC22A1, SLC22A5, SLC25A1, SLC27A3, SLC29A1, SLC38A6, SLC3A2, SOD2, SPINK2,
SPPL2B, SQLE, SRC, SRGN, SRPK3, STUB1, TGM2, TRIM13, UBQLN2, VEGFA, YJU2

Down-regulated or lower (27):
AAGAB, ABCF2, ALPL, ANKRA2, ARHGAP25, ASGR1, ATN1, ATP6V0E1, B4GALT7, BLCAP, CLEC7A, DBI, DCAF6, DPT, EIF5A, EML3, HBB, HTR5A, IGFBP6, LINC01565, MELK, MTCL1, NALF2, PCM1, PDE4DIP,
TUBB6, ZNF83
